Organism: Homo sapiens
Source: Enrichr library LINCS L1000 Chem Pert
Set type: genes differentially expressed after treatment with a drug or compound
Resource: https://clue.io/

Up-regulated or higher (63):
- AARS1 (alanyl-tRNA synthetase 1)
- ABCA1 (ATP binding cassette subfamily A member 1)
- ABLIM1 (actin binding LIM protein 1)
- ALDH2 (aldehyde dehydrogenase 2 family member)
- ANXA5 (annexin A5)
- ASNS (asparagine synthetase (glutamine-hydrolyzing))
- ATF4 (activating transcription factor 4)
- BRD4 (bromodomain containing 4)
- CAPN1 (calpain 1)
- CARS1 (cysteinyl-tRNA synthetase 1)
- CDC42BPA (CDC42 binding protein kinase alpha)
- CEACAM5 (CEA cell adhesion molecule 5)
- CEACAM6 (CEA cell adhesion molecule 6)
- CFB (complement factor B)
- COL2A1 (collagen type II alpha 1 chain)
- CORO1B (coronin 1B)
- CSF2RB (colony stimulating factor 2 receptor subunit beta)
- CST3 (cystatin C)
- CTSB (cathepsin B)
- CYFIP1 (cytoplasmic FMR1 interacting protein 1)
- DACH1 (dachshund family transcription factor 1)
- DDIT4 (DNA damage inducible transcript 4)
- ELAPOR1 (endosome-lysosome associated apoptosis and autophagy regulator 1)
- EPB41L1 (erythrocyte membrane protein band 4.1 like 1)
- EPHB2 (EPH receptor B2)
- FXYD3 (FXYD domain containing ion transport regulator 3)
- GUSBP3 (GUSB pseudogene 3)
- H2AC6 (H2A clustered histone 6)
- HNMT (histamine N-methyltransferase)
- HSP90B1 (heat shock protein 90 beta family member 1)
- KLHDC2 (kelch domain containing 2)
- KRT18 (keratin 18)
- LOC100272216
- LUC7L3 (LUC7 like 3 pre-mRNA splicing factor)
- LXN (latexin)
- MAN2A1 (mannosidase alpha class 2A member 1)
- MGLL (monoglyceride lipase)
- MVP (major vault protein)
- NUPR1 (nuclear protein 1, transcriptional regulator)
- PCK2 (phosphoenolpyruvate carboxykinase 2, mitochondrial)
- PHACTR2 (phosphatase and actin regulator 2)
- PHGDH (phosphoglycerate dehydrogenase)
- POLD4 (DNA polymerase delta 4, accessory subunit)
- PSAT1 (phosphoserine aminotransferase 1)
- RPL31 (ribosomal protein L31)
- S100P (S100 calcium binding protein P)
- SAT1 (spermidine/spermine N1-acetyltransferase 1)
- SCNN1A (sodium channel epithelial 1 subunit alpha)
- SEL1L3 (SEL1L family member 3)
- SH3BP4 (SH3 domain binding protein 4)
- SNHG32 (small nucleolar RNA host gene 32)
- SPDEF (SAM pointed domain containing ETS transcription factor)
- STXBP2 (syntaxin binding protein 2)
- TCF25 (TCF25 ribosome quality control complex subunit)
- TM4SF1 (transmembrane 4 L six family member 1)
- TNFSF10 (TNF superfamily member 10)
- TPD52L1 (TPD52 like 1)
- TRAF5 (TNF receptor associated factor 5)
- TRIM2 (tripartite motif containing 2)
- TSC22D3 (TSC22 domain family member 3)
- WASHC4 (WASH complex subunit 4)
- XBP1 (X-box binding protein 1)
- XPOT (exportin for tRNA)

Down-regulated or lower (82):
ADD3 AEBP1 ANP32E ASF1B ATAD2 AURKA BIRC5 BUB1 BUD23 CA2 CCL2 CCNA2 CCNF CDC20 CDC25A CDC42 CDC45 CDC6 CDCA3 CDCA8 CDK1 CENPA CENPE CLEC2B COL4A6
CX3CR1 CXCL8 CYP1B1 DDX10 DEGS1 DONSON EBP EGR2 ESPL1 EZH2 FEN1 FN1 FOXG1 FOXM1 GAL GTSE1 H2AX HJURP HMGCS1 HSPH1 INSIG1 KIF18B KIF20A KIF4A KRT17
LTF MAL MCM10 MELK MKI67 MYBL2 NCAPG NCAPG2 NDC80 NUSAP1 PBK PLK1 PNMA8A PROM1 RELB RFC2 RRM2 SLC5A6 SMC4 SPC25 TACC3 TLR4 TMEM97 TOP2A TPX2
TRIP13 TUBA1A TUBB4B UBE2C UBE2S VCAM1 YKT6

Set: LJP005 SKBR3 24H-erlotinib-10
